ZCCHC18
Homo sapiens, CM4AI KOLF21J CRISPRi Gene Perturbation Atlas, Harmonizome

Up-regulated genes (211):
THPO, UCN, DUS3L, TMEM238L, PRODH2, PNLIPRP3, MZB1, CASP5, OR6J1, RRAD, WNT3A, C1orf146, C11orf91, MAP1LC3C, SULT1B1, TMEM276-ZFTRAF1, SRPX2, TMCO5A, WNT9B, CSNK1G1, EIF4E1B, ZNF396, AGR2, IMPG1, MRPL19,
ZNF232, ZNF257, TBX5, RGS21, ZNF200, DPEP2NB, CDK5R2, HK3, PIWIL3, PIGT, MRPS11, PRG4, ATP6V0D2, TMPRSS4, SMYD5, MUCL3, SFTPB, CD101, COX8C, RNF8, POLR1A, PSMA8, SHC4, NT5C1A, PPIC,
VWA7, ALPG, SBSN, CMPK2, ESR1, EIF2AK1, SMIM45, ROBO4, CSNK2A2IP, HOXC4, SMKR1, NEUROD1, ZBED6, PADI6, LYVE1, WFDC8, WDR59, CDH12, MC5R, C12orf71, SLC38A3, SLC36A3, MSX1, ACKR3, XYLT1,
MTMR10, NCF1, DEFB131B, CATSPERT, EIF3CL, CBX1, TBC1D3B, SEC14L5, VSTM1, PPIF, KIF21B, BATF2, SPATS1, PNPLA5, TBC1D9B, CILP2, CGB7, WFDC9, UTS2, HILPDA, DLL4, SOX7, CFAP184, PRSS55, DHX29,
FOXD1, CFAP97D1, FAM186A, DEPP1, H2BK1, CELA1, STAT1, HBZ, SGCA, PRSS12, P2RY13, ROM1, USH1G, SERPIND1, OR2H2, GUCA1C, TF, GALNT5, OTOF, ZNF541, OR2I1, SERPINB11, EFCC1, ARID3C, TULP3,
TMEM184B, HMX3, RAX, RSAD2, APOB, EBLN2, WNT7A, GOLGA8K, CHURC1, SIGLEC15, ZNF836, MR1, UTS2B, FCRL5, S100B, VWA5B2, SLCO1B3, TUBB8, WDFY4, PRPF19, CPLANE2, SPAG8, IL21R, H4C15, PSD2,
OPN5, CCN6, C1QTNF8, CCR8, PAX4, AKR7A3, MEP1A, FGL1, CADPS2, NPAP1, MYO1G, MISP, LOC114841035, AQP6, TBXT, PCDHA2, ZNF529, DOK2, KCNA5, CASQ1, WDR87, C9orf50, PRRT4, CYB561, TPD52L1,
PRR29, LOX, UMOD, HEY1, SMOC2, LRRC71, CHD5, TP63, TNR, SLC10A6, OR10A4, PRUNE1, TECTA, PTGS1, SERINC1, ERAS, CALHM3, SLC34A1, SPINK9, MYL5, ZAP70, RIPK3, TPTE, TTLL6, PLA2G4D,
PDC, TSR2, BOLA2, CXorf65, PCDHGB3, CHRD, SCARA5, MS4A6E, CPNE7, POU3F2, CPN2
